Organism: Homo sapiens
Source: Enrichr library LINCS L1000 Chem Pert
Set type: genes differentially expressed after treatment with a drug or compound
Resource: https://clue.io/

Up-regulated or higher (101):
- ZWILCH (zwilch kinetochore protein)
- GYS1 (glycogen synthase 1)
- KLK8 (kallikrein related peptidase 8)
- COPS7A (COP9 signalosome subunit 7A)
- KDM3A (lysine demethylase 3A)
- PLS1 (plastin 1)
- CFHR4 (complement factor H related 4)
- GFAP (glial fibrillary acidic protein)
- ERG (ETS transcription factor ERG)
- MNAT1 (MNAT1 component of CDK activating kinase)
- ADH1B (alcohol dehydrogenase 1B (class I), beta polypeptide)
- ATP6V1E1 (ATPase H+ transporting V1 subunit E1)
- FAM234B (family with sequence similarity 234 member B)
- C5 (complement C5)
- ACTR1A (actin related protein 1A)
- CFP (complement factor properdin)
- DNMT3L (DNA methyltransferase 3 like)
- ADH5 (alcohol dehydrogenase 5 (class III), chi polypeptide)
- ALDH1A2 (aldehyde dehydrogenase 1 family member A2)
- CREB1 (cAMP responsive element binding protein 1)
- ALDH18A1 (aldehyde dehydrogenase 18 family member A1)
- IL13RA1 (interleukin 13 receptor subunit alpha 1)
- CBFA2T2 (CBFA2/RUNX1 partner transcriptional co-repressor 2)
- TRMO (tRNA methyltransferase O)
- CAP2 (cyclase associated actin cytoskeleton regulatory protein 2)
- ABR (ABR activator of RhoGEF and GTPase)
- EZH1 (enhancer of zeste 1 polycomb repressive complex 2 subunit)
- AKAP1 (A-kinase anchoring protein 1)
- EDNRB (endothelin receptor type B)
- HDAC5 (histone deacetylase 5)
- CDS2 (CDP-diacylglycerol synthase 2)
- ARTN (artemin)
- CCDC144A (coiled-coil domain containing 144A)
- ZFP36 (ZFP36 zinc finger CCCH-type)
- IGF2R (insulin like growth factor 2 receptor)
- FGF21 (fibroblast growth factor 21)
- ALDH9A1 (aldehyde dehydrogenase 9 family member A1)
- SESN1 (sestrin 1)
- BUB1 (BUB1 mitotic checkpoint serine/threonine kinase)
- KLHDC2 (kelch domain containing 2)
- CLEC1B (C-type lectin domain family 1 member B)
- TEFM (transcription elongation factor, mitochondrial)
- PMP22 (peripheral myelin protein 22)
- PLEKHH3 (pleckstrin homology, MyTH4 and FERM domain containing H3)
- GCAT (glycine C-acetyltransferase)
- ACO2 (aconitase 2)
- MRPL24 (mitochondrial ribosomal protein L24)
- FAM120A (family with sequence similarity 120 member A)
- ABL1 (ABL proto-oncogene 1, non-receptor tyrosine kinase)
- TAX1BP1 (Tax1 binding protein 1)
- FSCN1 (fascin actin-bundling protein 1)
- INHBE (inhibin subunit beta E)
- AP3S2 (adaptor related protein complex 3 subunit sigma 2)
- GRM4 (glutamate metabotropic receptor 4)
- DEFB1 (defensin beta 1)
- TRAPPC3 (trafficking protein particle complex subunit 3)
- CYLD (CYLD lysine 63 deubiquitinase)
- DLEC1 (DLEC1 cilia and flagella associated protein)
- TPM1 (tropomyosin 1)
- DSG2 (desmoglein 2)
- PRKAG2 (protein kinase AMP-activated non-catalytic subunit gamma 2)
- CASP10 (caspase 10)
- EHD1 (EH domain containing 1)
- ADAM19 (ADAM metallopeptidase domain 19)
- IFNA2 (interferon alpha 2)
- FDFT1 (farnesyl-diphosphate farnesyltransferase 1)
- DGLUCY (D-glutamate cyclase)
- PDLIM1 (PDZ and LIM domain 1)
- CD207 (CD207 molecule)
- CIRBP (cold inducible RNA binding protein)
- CTF1 (cardiotrophin 1)
- DMAC2 (distal membrane arm assembly component 2)
- AQP5 (aquaporin 5)
- WDR26 (WD repeat domain 26)
- CCDC15 (coiled-coil domain containing 15)
- BAG5 (BAG cochaperone 5)
- ALDOA (aldolase, fructose-bisphosphate A)
- MTCL1 (microtubule crosslinking factor 1)
- CASQ2 (calsequestrin 2)
- CIB2 (calcium and integrin binding family member 2)
- MVB12B (multivesicular body subunit 12B)
- NPAS1 (neuronal PAS domain protein 1)
- LOC644450
- ISG20L2 (interferon stimulated exonuclease gene 20 like 2)
- CIAO1 (cytosolic iron-sulfur assembly component 1)
- PPP1CA (protein phosphatase 1 catalytic subunit alpha)
- EPB41L1 (erythrocyte membrane protein band 4.1 like 1)
- ARHGEF6 (Rac/Cdc42 guanine nucleotide exchange factor 6)
- CCL25 (C-C motif chemokine ligand 25)
- IL6 (interleukin 6)
- CALM1 (calmodulin 1)
- POLD4 (DNA polymerase delta 4, accessory subunit)
- CDKL1 (cyclin dependent kinase like 1)
- RNF34 (ring finger protein 34)
- CYP51A1 (cytochrome P450 family 51 subfamily A member 1)
- DIO3 (iodothyronine deiodinase 3)
- TMEM39B (transmembrane protein 39B)
- APIP (APAF1 interacting protein)
- BAZ2A (bromodomain adjacent to zinc finger domain 2A)
- ACP1 (acid phosphatase 1)
- CORO2B (coronin 2B)

Down-regulated or lower (40):
- ACOT7 (acyl-CoA thioesterase 7)
- ADAMTS7 (ADAM metallopeptidase with thrombospondin type 1 motif 7)
- AMH (anti-Mullerian hormone)
- ASB4 (ankyrin repeat and SOCS box containing 4)
- ATP5MJ (ATP synthase membrane subunit j)
- BCL7A (BAF chromatin remodeling complex subunit BCL7A)
- C6orf62 (chromosome 6 open reading frame 62)
- CALU (calumenin)
- CCND3 (cyclin D3)
- CEP170 (centrosomal protein 170)
- CFLAR (CASP8 and FADD like apoptosis regulator)
- CMAS (cytidine monophosphate N-acetylneuraminic acid synthetase)
- CPNE3 (copine 3)
- CRB1 (crumbs cell polarity complex component 1)
- DDB1 (damage specific DNA binding protein 1)
- DDX17 (DEAD-box helicase 17)
- DNPEP (aspartyl aminopeptidase)
- DYNC1LI2 (dynein cytoplasmic 1 light intermediate chain 2)
- ESRRA (estrogen related receptor alpha)
- FERMT2 (FERM domain containing kindlin 2)
- FGA (fibrinogen alpha chain)
- GALE (UDP-galactose-4-epimerase)
- GATA3 (GATA binding protein 3)
- GPAA1 (glycosylphosphatidylinositol anchor attachment 1)
- GTF2E2 (general transcription factor IIE subunit 2)
- HADHA (hydroxyacyl-CoA dehydrogenase trifunctional multienzyme complex subunit alpha)
- IFNA14 (interferon alpha 14)
- IGSF9B (immunoglobulin superfamily member 9B)
- IL16 (interleukin 16)
- IL2RB (interleukin 2 receptor subunit beta)
- ITIH4 (inter-alpha-trypsin inhibitor heavy chain 4)
- NCK2 (NCK adaptor protein 2)
- PPP1R14B (protein phosphatase 1 regulatory inhibitor subunit 14B)
- RAB11FIP2 (RAB11 family interacting protein 2)
- RAI14 (retinoic acid induced 14)
- RC3H2 (ring finger and CCCH-type domains 2)
- SPATA6 (spermatogenesis associated 6)
- TEX41 (testis expressed 41)
- TNFAIP8 (TNF alpha induced protein 8)
- ZNHIT3 (zinc finger HIT-type containing 3)

Set: CPC006 LOVO 6H-BRD-A31107743-0.09
